Transferrin Protective Retinal Detachment GSE102824 1
Mus musculus, Enrichr library RNAseq Automatic GEO Signatures Mouse

Study: GSE102824
Set type: genes differentially expressed between conditions of a GEO RNA-seq study

Up-regulated or higher (250):
1700102P08Rik, 1810010H24Rik, 3110053B16Rik, A630076J17Rik, Ackr1, Acsf3, Aff3, Agpat2, Ajap1, Akt1s1, Aldh7a1, Ap1g2, Ap1m1, Apela, Apoe, Armh1, Atg9b, Atp6v0d1, Atraid, Atxn10, B2m, B4galt5, B4galt6, BC017158, Bcap31,
C1ql1, Ca13, Capns1, Ccdc177, Ccdc78, Ccdc92b, Ccl17, Ces1a, Cfap144, Chadl, Chia1, Chn1, Ciapin1, Ckap4, Cln6, Col2a1, Col9a1, Col9a2, Comt, Coq7, Coq8a, Crabp1, Creg1, Crhr2, Csf1,
Csnk2a2, Cspg5, Ctss, Cym, D630039A03Rik, Ddit4l, Depdc7, Dgat2, Dhrs7l, Dmap1, Dym, Dynlt1b, Eif2b3, Eno1, Enpp6, Eps8l1, Eri3, Ermard, Exoc3l4, Fabp5, Farsa, Fastkd3, Fbxw19, Fgd3, Fkbp5,
Fndc1, Fnip2, Folr1, Frzb, Fscn1, Ftsj3, Gars1, Gas1, Gdf1, Glb1l3, Glycam1, Gm12892, Gm13835, Gm13889, Gm14057, Gm16027, Gm17538, Gm20458, Gm3696, Gm5641, Gnb2, Gng3, Grem2, Grn, Gstm1,
Gstm6, Gstm7, Gstz1, H2-K1, H2-Q5, H2-Q6, H2-Q7, Hcls1, Hcrtr1, Hes5, Hhip, Hspb3, Htra1, Hvcn1, Igfbp3, Igsf21, Igtp, Il2rg, Ip6k3, Irag2, Isyna1, Kcnd1, Kcnip1, Kcnk3, Kifc3,
Klhl38, Lemd1, Lgals3bp, Lrrc38, Ltbp3, Ly6e, Map3k6, Me3, Mepce, Mfap2, Mfap5, Mknk2, Mpc1-ps, Myo15a, Nat8f4, Ncam1, Ndn, Nlrp4f, Nnt, Noazfp, Nod2, Nol6, Nrarp, Nrros, Nudt18,
Nudt9, Oas1g, Obsl1, Olfml3, Opn4, Paqr6, Pcdha5, Pcdhga8, Pcsk9, Pdlim3, Pdyn, Pla2g4e, Pmepa1, Podnl1, Ppp1r1b, Ppp1r3g, Prdx4, Prdx6, Prkaca, Prok1, Pth2r, Ptk7, Rab38, Rap2b, Rhov,
Riox1, Rnaset2b, Rps13-ps2, Rtbdn, S2bpcox16, Samd7, Scamp4, Scara3, Cd36, Scx, Selenbp1, Selenon, Serpinf1, Sez6l, Sgf29, Shisa8, Siglech, Sil1, Skor2, Slc13a5, Slc15a2, Slc35e4, Slc37a2, Slc49a4, Slc5a5,
Slc5a6, Slc7a8, Smg9, Smim3, Smyd5, Snx1, Xdh, Sox8, Spa17, Sphk1, Spns1, Srek1ip1, Srl, Ssbp4, St14, Suox, Tafa4, Tal2, Tap2, Tasl, Tbck, Tbrg1, Tcea3, Tdrd5, Tecr,
Thumpd1, Tlr7, Tmem115, Tmem116, Tmem181a, Tmem181b-ps, Tmem221, Tnfsf13, Trib1, Tril, Trip6, Tspan33, Ttll11, Tubg2, Tubgcp2, Txnl4b, Ubb, Ubc, Ush1g, Wdr83os, Wscd2, Wwox, Zc3hav1, Zcwpw1, Zdhhc1

Down-regulated or lower (250):
Glb1l2, Znhit3, Entpd4b, Zfp938, Gpc3, Gm10600, Zfc3h1, Ptgfr, Zfp800, Tcea1, Gm13301, Ep300, Mrpl12, Rp1, Rock1, Chuk, Togaram1, Bmi1, Slc36a4, Nktr, Chchd1, Pfkfb2, Rif1, Prex2, Slain1,
Fam169a, Secisbp2l, Gm16867, Gm14305, Ythdc2, Myzap, Kmt2c, Hnrnpr, Tmem256, Med21, Vps50, Fgfbp3, Plscr4, Pnn, Cep290, Kmt2e, Caps2, Tiam2, Usp53, Hivep1, Styx-ps, mt-Atp8, Nrtn, Bicd2, Klhl4,
Zfp292, Zfp276, Sec24a, Atp11c, Casp8ap2, Scai, Gpx4, Ccdc28b, Ric1, Eif3j2, Yars2, Gm2163, Zfp965, Commd6, mt-Atp6, Osbpl3, Plac9, Spast, Papolb, Acbd5, Ctla2a, Entpd5, Nup153, 1600014C23Rik, Exoc5,
Gid4, Zfp715, Crebzf, Igf2bp3, mt-Nd4l, Amd2, Klhl7, Ccl21f, Eif4g2, Npas4, Zfp280c, Ptgs2, A930003A15Rik, Snx13, Wdr20, Tomm20, Lypla1, Gm6061, Chac2, Slc6a2, Hmgcr, Dnah17, Commd2, Skil, Slco1a4,
Arid4b, Gm17081, Capn7, Gm42669, Pitpnm3, Ttc8, BC030336, Fancm, Golgb1, Thoc2, Npff, Gm38393, Zranb2, Arhgap29, Gm5859, Slc25a47, Gpkow, Pdgfc, Dcc, Gm20547, Tfrc, Yae1d1, Baz2b, Eml5, mt-Nd2,
Ccnh, N4bp2l2, Herc4, Dcun1d5, Cpox, Fbxl5, Ppp4r1, Klf13, Cpeb3, Krt10, Lrrc17, Stag2, Fsd1l, Adss1, Fbxl3, Zfp931, Papolg, Orc6, Gm28043, Heca, Runx2, Sgk1, Dnai3, Nemf, St7l,
Pde6h, mt-Nd5, Taf1, Wdr31, Zbtb11, Dld, Zbtb37, Gabrg1, Cdc50a, Wdr44, Slc25a16, Cyld, Elp6, Jmjd1c, Zfp968, Zmym5, Qprt, Pgm1, Zfp617, Ormdl1, Gm11398, Dpf3, Dazl, Ap4e1, Trmt44,
Prpf4b, Cdkn1b, Hook2, Ctdspl2, Hspa13, Lin7c, Npat, Hook1, Jak2, Dcaf17, Gm14418, Kmt2d, Ccnc, Shprh, mt-Co2, Il15, Zfp605, Cadm2, Erdr1x, mt-Nd3, Pals1, Trim23, Cep135, Nudcd1, Brwd3,
Prss56, Lnpep, Kif5b, Pdcd10, Actr6, Zfp973, Gm14288, Zbtb18, Plcb4, Itsn1, Yes1, Apc, Dennd4c, GM21967, Senp7, Fhod3, Garin2, Lpin2, Tnpo1, Fcho2, Crb1, Stard9, Fyco1, C1ql3, Nme3,
Gtf3c3, Rbis, Mycbp2, Abca8b, Gadd45gip1, Entpd4, Gm20878, Pdcl, Ccdc82, Acsm2, Rhbdf2, Trappc8, Rbm33, Kif1c, Otud6b, Selenof, Snap23, Itprid2, Pnisr, Nkd1, Aktip, 2610021A01Rik, Dnai7, Usp16, Synj2bp
